# FOXC1

Organism: Homo sapiens
Source: CM4AI KOLF21J CRISPRi Gene Perturbation Atlas, Harmonizome

Up-regulated genes (216):
KCTD16, UTS2, EBF2, SLC17A7, PIP4K2C, DLK2, MT2A, ALDH9A1, NKPD1, SPEF1, PPAT, ACTR3C, SBNO1, RTBDN, CXorf65, ATP11B, CAMK2N1, ST6GALNAC2, LRRC26, MAGEA10, RTL5, NXPH3, SPACA4, ZZEF1, PROZ,
GLUD2, MASP1, UNC93A, ST18, PCDHA5, CCN3, ARID4B, CSRP3, OR51S1, KLK5, IRX1, NMBR, ERFL, HSPB2, PCDH12, MUC20, RUNX3, BDKRB1, ENPP1, BIRC3, ADAR, ERLN, NOS2, STMND1, GJA4,
MMP13, PTCRA, TXNDC8, LMAN1L, PGLYRP1, EMILIN1, CIITA, MSL3, CBX8, SIGLEC5, AQP4, MT1G, GUCY2D, TOP2A, TLL1, BTNL3, EIF4G2, UBE2O, LIPJ, DHH, LRRC55, KCNV1, TMEM45B, PALM, OR1F1,
GJA10, LIPH, MEIOSIN, ENOX1, PDE6A, FLYWCH1, GABRR1, SLFN11, ABCB11, MRC1, MAGED4, GIMAP4, CD53, H3C13, COL20A1, GNB2, DNAH17, CXorf49C, FAR2, GSTT2, ZMYND10, C9orf43, MMP21, OSR2, RNPEPL1,
UBE2L5, HOPX, PSMC3, ASIC3, C11orf87, PKHD1L1, SPATA31H1, ALPK1, HMX1, RRP1, RBM44, CDKN2C, ARRDC5, C1orf162, WDR87, NIN, OR7D2, CRX, CFAP74, THSD1, ASB4, BSX, CD28, ZNF462, ACVRL1,
BFSP2, CFAP53, NBPF8, ATP10B, B3GNT9, IL33, SUMO4, GTF2A1L, LRRC74A, LRRC24, APOBEC3H, SH3BP5L, MAMLD1, ACSL5, TM4SF20, PHLDB3, TMEM214, C1QTNF1, KCNS3, TBX20, MEOX1, SLC22A9, CYP3A4, CDK8, OSGIN1,
LRRC72, SLC23A2, FAM240A, FANCA, BPIFC, AHCYL1, KRT78, NPAS4, LRRD1, ELF5, IGSF10, IL37, ZGLP1, TNIP3, APOM, OGN, PRICKLE4, IRGM, AVP, TIGD2, ANKRD61, TUBB1, WFDC9, ASIC1, RASSF10,
GPR33, CFAP161, C10orf90, PCDHB13, TBC1D3I, PTPN20, CYSRT1, KLHL34, S100A2, GALNT12, ALOXE3, APOC2, GYPB, ARMH4, MBTPS1, FCN3, DHRS7C, VWC2L, NDRG1, RAG1, HNRNPH1, CDH17, SLC17A6, TGM5, MT1M,
SPINK6, SOX4, TMPRSS12, TRIM21, TIGD3, HHEX, CYP4F12, USP17L7, MORN5, SYCP1, MBTD1, RARRES2, VSTM1, PCDHA13, CMTR1, CIMIP2C
